Organism: Mus musculus
Source: BioGRID ORCS
Library: Mouse Two Plasmid Activity-Optimized CRISPR Knockout Library (CRISPRn, knockout, Cas9)
Format: Pool, negative selection
Genes scored: 18987
Analysis: Log2 Fold Change (L2FC)
Hit criterion: Score.1 (CRISPR Score (CS)) < -1.0
Study: Wang T (2017), PMID 28162770

Hits (3295):
Rpl10, Rpl7, Gapdh, Rpl23, Rps13, Anapc11, Wdr43, Rps11, Rps23, Ran, Magoh, Rpl15, Hsd17b10, Cct7, Rps19, Eif6, Rrm1, Tcp1, Prelid3b, Mthfd1, Tnpo1, Ube2l3, Rpl5, Rpl10a, Wdr82,
Rps4x, Nelfb, Dhps, Clp1, Gmppb, Ddx55, Rpl8, Sumo2, Rpl4, Eif4a3, Rpl13a, Psmc5, Birc5, Sf3a3, Pak1ip1, Rps29, Kpnb1, Pcna, Dbr1, Supt16, Rpl9, Adsl, Las1l, Rps8, Rpl32,
Eef2, Rps15a, Aldoa, Rpl23a, Rpp21, Tubb5, Lmo2, Sh3gl1, Rps6, Heatr1, Dkc1, Ldha, Eif2s3x, Tuba1b, Cfl1, Polr2e, Rpl36, Scd2, Rngtt, Rps5, Cct5, Snrpf, Nol11, Med20, Eftud2,
Cad, Cdk1, Ppp4c, Coasy, Dctn5, Atp6v1a, Gpn3, Exosc4, Tars1, Rad51, Ak2, Pwp2, Plk4, Rfc3, Hspe1, Ppcdc, Sf3a2, Rack1, Mtg1, Phb2, Vps25, Rps28, Utp15, Psma2, Rpl27a,
Ppan, Psmd2, Myc, Cops4, Rpf2, Gfpt1, Dtymk, Chmp4b, Sod1, Rpl18, Impdh2, Rpl26, Rpl27, Eif3i, Dhfr, Cct3, Bcs1l, Fcf1, Ddx49, Cbfb, Mars2, Psma4, Atp6v0c, Pelo, Hspa9,
Hnrnpu, Sars1, Polr1c, Csnk2b, Uba1, Ddx27, Rpl11, Paics, Hspa5, Polr2j, Rps16, Etnk1, Uba2, Fdps, Skic8, Cse1l, Nup160, Ddx18, Ube2i, Banf1, Rps14, Mbtps1, Rabggtb, Bub3, Mad2l1,
Polr1b, Ddb1, Rtcb, Gtf2b, Pafah1b1, Nme6, Atp1a1, Mcm3, Gins2, Rps7, U2af2, Zpr1, Sptlc2, Mrpl20, Rpl35a, Psmc1, Pgd, Rpl34, Rpl34-ps1, Aurkb, Nuf2, Polr3b, Ppat, Gale, Ercc2,
Nxt1, Alg1, Rpl13, Cpsf2, Potefam3a, Ube2n, Ctps1, Nip7, Wars2, Ybey, Mrps21, Rpl37rt, Dhdds, Snrpd3, Prpf8, Umps, Rps3, Hspa8, Ciao3, Utp4, Rpl6, Rps17, Arl2, Rpl12, Pmvk,
Cdk9, Polr2l, Potefam3b, Tubgcp2, Gart, Pfas, Ggps1, Psmc4, Fars2, Hmgcs1, Rpl18a, Ddx41, Atad3a, Dld, Eef1a1, Supv3l1, Eif2b3, Pfn1, Smu1, Rpl35, Fntb, Ddx56, Sars2, Rpl7a, Uxt,
Sec13, Xab2, Rps15, Fh1, Nutf2, Psmb3, Pcyt2, Ddx46, Chek1, Rpe, Myl12b, Snapc5, Kdsr, Atr, Snrpd1, Psmb7, Fbl, Thg1l, H3c3, Ppp6c, Trmt112, Mrpl23, Rpl24, Mastl, Eprs1,
Cfap20, Dctn6, Dync1h1, Max, Ap2s1, Prc1, Hspd1, Qars1, Cct6a, Fau, Ciao2b, Srsf1, Gpn2, Dusp5, Rad21, Cox20, Polr2g, Pola2, Rpl3, Phf5a, Cdipt, Cdc123, Dnm2, Ndufa1, Mrpl4,
Uba52, Lrr1, Mau2, Rbm19, Zbtb8os, Trmu, Ppa1, Vars1, Tubd1, Elac2, Timm23, Pgk1, Sco2, H3c7, Aasdhppt, H4c6, Espl1, Hgs, Eif1a, Eif2s1, Scfd1, Eif3b, Tbl3, Dnm1l, Nle1,
Me2, Sfi1, Mrps27, Dohh, Imp4, Wdr46, Atic, Psmb6, Dph6, Mdm2, Mcm7, Gss, Afg2b, Snu13, Tonsl, Prmt5, Exosc6, Bud31, Srsf2, Psmb4, Cltc, Dhodh, Ddx6, Kars1, Kin,
Tkt, Bud23, Eif4a1, Pole2, Airim, Nedd8, Tardbp, Hbs1l, Phb1, Ugp2, Polg2, Rpl14, Mars1, Tyms, Cars2, Rpl31, Txnl4b, Nubp1, Plk1, Rpsa, Polr1a, Guk1, Cct4, Ubl5, Nmd3,
Ppp1cb, Rnf7, Mcm2, Sf3b3, Utp6, Dap3, Mbtps2, Gfm1, Brf2, Pcid2, Tubg1, Snrnp200, Ccnq, Smc6, Trappc1, Vmp1, Rps20, Sec61a1, Ppp1r8, H3c6, Rbbp6, Sf3b1, Psma7, H3c2, Sf3b2,
Ndc80, Nsmce1, Rplp0, Pgam1, Ireb2, Smc2, Psmb2, Supt5, Hinfp, Imp3, Farsa, Vps29, H3c1, Terf1, Nars2, Hars1, Rbx1, Nup85, Sf3b4, Chmp6, Mettl14, Wdr12, Bap1, Lsm7, Isca1,
Urb1, Polr2b, Txnl4a, Sap30bp, Snrpg, Nampt, Nhp2, Rptor, Sf3b5, Tfrc, Smc3, Psmd6, Rcl1, Supt6, Wdr1, Rasa2, Gatb, Ticrr, Rabggta, Iars1, Wee1, Ppp2ca, Ptpn23, Sbno1, Cycs,
Rps2, Cct8, Cenpl, Ccnk, Donson, Dars2, Psma5, Gins1, Snrpd2, Pole, Eif1ad, Mettl16, Usp5, Lamtor2, Snrpe, Hscb, Ccnb1, Ints11, Alg2, Polr2c, Rraga, Dut, Wdr36, U2af1, Polr3h,
Pes1, Rpl37, Tuba1a, Rpl37a, Preb, Cox17, Gclc, Vps28, Wdr5, Mis18a, Mcts1, Erh, Rbbp4, Ahcy, Exosc7, Nop9, H4c4, Med12, Psmc6, Rps27, Rps27rt, Mrpl57, Trmt61a, H3c8, Rars2,
Ints9, H3c4, Med17, Dlst, Mak16, Tnpo3, Cpsf3, Abcb7, Sdhb, Mecr, Capzb, Nop2, Rps25, Eif5a, Cebpz, Ssu72, Tfb1m, Rsl24d1, Exosc5, Nup43, Selenoi, Ppcs, Grwd1, Polr3k, Polr2a,
Actl6a, Mcrs1, Shq1, Iars2, Psma3, Nol9, Nubp2, Dnajc11, Wdr33, Rps9, Gmps, Gtpbp4, Wdr18, Myb, Ttc4, Psmg4, Fadd, Rrp12, Tmx2, Utp23, Cdin1, Rpl19, Exosc2, Ldb1, Lsm4,
Rcc1l, Cdc16, Ndufab1, Speer4a2, Sec22b, Rps24, Cenpi, Dpagt1, Rbm8a, Krr1, Mrps25, Prelid1, Tufm, Myl12a, Mrpl28, Pop7, Ints14, Tbcc, Polrmt, Eif5, Arpc4, Ppp2r1a, Rpl7l1, Cflar, Ndufs2,
Potefam3e, Nop16, Fbxo5, Racgap1, Eif2b1, Lars2, Wdr55, Rae1, Eif4e, Prim1, Vcp, Taf13, Brix1, Sf3a1, Uqcr10, Btaf1, Get3, Mrps11, Dynlrb1, Pola1, Wdr77, Polr2h, H2bc11, Trub2, Prmt1,
Ddx54, Vps45, Ftsj3, Ddx21, Mtif2, Nudc, Naa25, H2ac8, Oxsm, Atp6ap1, Ten1, Nsun4, Atp6v1b2, Smc1a, Nat10, Dhx8, Sbds, Mms19, Sdha, Mtrex, Kat8, Aars1, Oxsr1, Srp14, Etf1,
Mat2a, Taf1c, Mrpl41, Setdb1, Nsf, Pam16, Pnpt1, Tpi1, Nop56, Dcaf13, Noc2l, Rad9a, Rfc5, Gfm2, Usp8, Romo1, Spout1, Rplp1, Prpf6, Tut1, Chd4, Yeats4, Bysl, Napa, Nup205,
Aars2, Emc1, Elob, Pcyt1a, Slc35a2, Rmp64, Ipo11, Taf2, Pnkp, Eif1, Atp5f1a, Cenpo, Cdt1, Cdc45, Psma1, G6pdx, Lsm11, Polr3a, Scap, Pet117, Lipt2, Dync1i2, Chaf1b, Mvd, Abt1,
Nipbl, Nae1, Mrpl52, Spc24, H3c10, Nars1, Gtf3c5, Med26, Tsg101, Mrps6, Gemin5, Hemk2, Rnaseh2a, Rpusd4, Lipt1, Aatf, Chaf1a, Slc7a5, Rps10, Hspa14, H2az1, Kri1, Wdr74, Gm14322, Rpl32l,
Psmd4, Tomm40, Hsd17b12, Mrpl47, Ss18l2, Ube2d3, Glrx5, Actr6, Mcm5, Abce1, Tamm41, Pabpn1, Rps27a, Lonp1, Ddx47, Prpf4, Eno1b, Eno1, Sf3b6, Pik3r4, Dnajc17, Nfs1, Tango6, Rint1, Myh9,
Mrpl53, Snf8, Gphr, Tmem41b, Cops3, Nsmce3, Atp2b1, Qrsl1, Mtor, Rps21, Pdap1, Znhit2, Gnb1l, Rpa1, Rfk, Anapc2, Gcn1, Slc35b1, Timm50, Ykt6, Crnkl1, Mrpl10, Mrpl27, Cstf1, Yrdc,
Ngdn, Fbxw11, Skic3, Rplp2, Mettl3, Mob4, Kif18b, Rps26, Psmd13, Dph3, Iscu, Fdx2, Flvcr1, Ppa2, Psmc3, Fpgs, Virma, Pold1, Dis3, H2ac22, Nudt21, Naa15, Lsm6, Dph5, Yars2,
Slc25a3, Dcaf1, Rft1, Dhx33, Ncbp2, Atp6v1e1, Nol6, Atp6v1d, Eif2b5, Cdc37, Mcm6, Cct2, Triap1, Get1, Haus1, Top3a, Pars2, Bub1b, Sf1, H2bc6, H4c14, Prpf38b, Trappc5, Utp25, Chmp2a,
Snrpa1, Tars2, Pmpca, Tsen54, Ptma, 4930567H17Rik, Slc25a26, Med11, Rnf40, Cdk6, Pop5, Wdhd1, Txn1, A730008H23Rik, Psmd3, Pfdn2, H3c13, Ttc27, Aurka, Rpl22l1, Mrpl34, Telo2, Mrpl39, Rpp30, Trnt1,
Zbtb11, Eef1e1, Nop58, Tubgcp3, Cdk7, Ruvbl1, Mrpl12, H2ac11, Sacm1l, Dad1, Psmd7, Nelfcd, Cactin, Mtpap, Ctc1, Gnl3, Cmip, Tinf2, Rps3a1, Med8, Chordc1, Nvl, Rpl38, Htatsf1, Smc5,
Aco2, Atp6v0b, Dna2, Emg1, Vars2, Cox5a, Fam50a, Mrps34, Mrps14, Fen1, Timm13, Hars2, Snrnp25, Rps23rg1, Sptssa, Lsm10, Ppil1, Xpo1, Mrpl43, Gtf2h2, Cox10, Efl1, Stk11, Dnaja3, Rad1,
Cept1, Rad17, H3c11, Tma16, Gfer, Exosc3, 4930503E14Rik, Ago2, Tpt1, Psmb1, Rfc4, Ogt, Mrpl11, Itsn2, Actr2, Rhoa, Dtl, Puf60, Ears2, Ndufaf3, Ncapd2, Srp54a, Wdr73, Ddx20, Pot1a,
H2bc15, Ruvbl2, Sin3a, Mrpl17, Ubb, Ciao1, Coq6, Elavl1, Gins3, Dnlz, Tsr2, Ppil4, Top1, Acsl4, Thoc2, Psmd14, Uba3, Rpa3, Ufd1, Cox15, Trappc3, Rnpc3, Atp5f1e, Eif3d, Prpf19,
Rnasek, Ndrg3, Idh3a, Exosc8, Slc38a2, H2bc7, Pi4kb, Nxf1, Ndor1, Ect2, Traf2, H4c17, Gtf2h4, Eefsec, Dolk, Pabpc1, Uhrf1, Plrg1, Gtf2f2, Taf1a, Dhx9, Ppp1r10, Pelp1, Irf2bp2, Bop1,
Prim2, Mdn1, Alg14, Mrpl37, Hnrnpk, Gm5797, Gins4, Nudcd3, Cmtr1, Dhx37, Ncapg2, Prpf3, Tfdp1, Adat3, Atp5f1d, Sephs2, Gm1979, Pmpcb, H3c14, H3c15, Rrn3, Mcat, Gm15107, Cds2, C1d,
Eif2b4, Numa1, Ctr9, Lamtor1, Pfdn6, Uqcrc1, Rpl29, Rabif, Atp5f1b, Ndufa13, Urb2, Mrps2, Pold3, Dhx30, Rpa2, Cap1, Ndufv1, Mrps35, Pold2, Rttn, Nans, Pisd, Bccip, Cul2, Pkmyt1,
Mvk, Noc4l, Sptlc1, Mipep, Ddx24, Stx4a, Med14, Speer4a3, Nbas, Dctn1, Gemin4, Dnajc13, Rangap1, Afg2a, Hcfc1, Med24, Acly, Ipo13, Mrpl51, Yju2, Uxs1, Wdr3, Oip5, Mtg2, Uqcrb,
Farsb, Orc4, Coa7, Polr3e, Rps18, Crcp, Spc25, Csprs, Gars1, Zcchc8, Rcc1, Med18, Pi4ka, Fdxr, Mrpl14, Zmat5, Ddx31, Slc35a1, Wdr75, Sdhc, Actr3, Rad51d, Rbm28, Cep120, Rbm22,
Pdcd2, Rrp1, Ubtf, Nadk, Lyrm4, Sap18b, Sap18, Eif3c, Edc4, Denr, Ptbp1, Cops5, Uso1, Gata2, Sdad1, Eny2, Mrpl3, Tcstv3, Pdcd6ip, Trmt10c, Ap1m1, Lin52, Prpf38a, Aqr, Tprkb,
Gtf2a2, Eif3f, Psma6, Riok1, Ankrd52, Ccnd3, Gnl2, Twnk, Gtf3c3, Prpf31, Tuba1c, Upf1, Fnta, Iba57, Osgep, Ddx10, Dhx29, Rprd1b, Ppil2, Trappc4, Mrpl40, Mfap1b, Mfap1a, Rpl28, Gtf2h3,
Zwint, Cox6b1, Isg20l2, Atp6ap2, Brd4, Copb2, Rab5c, Gm17019, Mrps33, Ints4, Gtf3c1, Rpp40, Gnpnat1, Dph1, Cnot3, Vhl, Vps16, Ogdh, Pno1, Pdcd7, Ddx19a, Sepsecs, Cenpn, Rpia, Zc3h4,
Ddx52, Cdc73, Clns1a, Snupn, Zfp980, Taf6, Ndufa8, Terf2, Ptpa, Xrcc3, Tube1, Ecd, Wdr25, Eif2b2, Vps33a, Ncbp1, Mrps12, Srrd, Mrpl21, Gtf2e2, Trrap, Nsa2, Mrpl15, Tex10, Polr2i,
Gosr1, Lsm2, Emc6, Srbd1, Gpn1, Tomm22, Lars1, Polr2d, Utp3, Mcmbp, Nrde2, Ipo7, Dnajc2, Smg5, Snapc4, Cog7, Pwp1, Becn1, Arf1, Sugp1, Cfap298, Hdac3, Thoc3, Hjurp, Lsm3,
Ddx11, Zfp600, Znhit1, Alyref, Ddx5, Ptpmt1, Mdm4, Exosc1, Rfc2, Ubr4, LTO1, Dhx15, Psmd1, Nifk, Tti1, Nup155, Phf12, Ippk, Slc30a9, Utp11, Orc3, Lcmt1, Elof1, Ptcd1, Psmg3,
H2aj, Haus5, Xpo5, Naa20, Mad2l2, Toe1, Atp5mf, Mad1l1, Phax, Cnot1, Zfp1006, Dcp1a, Cox7c, Timeless, Arcn1, Mrpl54, Rpain, Mrps16, Med23, Gigyf2, Ercc3, Cpsf1, Zfp335, Dctn3, Lsg1,
Tefm, Polr3c, Dars1, Aip, Gpi1, Slc16a1, Xrn2, Naa50, Bub1, Snap23, Rbm39, Prpf40a, Rpp25l, Setd1a, Mcm3ap, Drap1, Ints2, Rbmx2, Atp1b3, Hnrnpc, Srsf3, Lsm5, Orc5, Tbca, Nus1,
Gak, Naa38, Ptar1, Gtf2f1, Defa31, Defa23, Ddx23, Brf1, Lamtor3, Dis3l, Tab2, Trim37, Ints7, Nrf1, Rpl31-ps12, Ppp2r3c, Eif4g1, Cops6, Skp1, Rars1, Haus6, Ddost, Pcf11, Micos10, Mup6,
Topbp1, Npm1, Zfp998, Coa6, Actb, Copb1, Pgls, Fam50b, Cinp, Anapc10, Alg11, Eif4e2, Cdc27, Mrpl46, Rpp38, Pgm3, Mtbp, Hypk, Suds3, Atp6v0d1, Ncaph, Gtf2e1, Dhx35, Rrm2, Cstf3,
Ccnf, Cdc20, Ptpn7, Utp18, Ndufa2, Polr2f, Cops2, Rad54l2, Letm1, Polg, Dpy30, Ppwd1, Rrp9, Cmtr2, Mrps5, Trpm7, Cenpa, Mrps24, Mcm4, Sub1, Cdca8, Kdm1a, Gne, Orc1, Mrpl38,
Eif2s2, Wapl, Wars1, Dhx38, Actr8, Speer4e1, Exoc8, Srsf7, Txnrd2, Sae1, Igbp1, Gbf1, H2bc8, Rbm15, Eif3g, Mrps31, Exosc10, Skic2, Top2a, Mrpl36, Med22, Aamp, Sfpq, Vma21, Polr1g,
Hus1, Cdc23, Ddx3x, Trappc8, Acad9, Mrps15, Cd2bp2, Usp36, Rad50, Arih2, Ccnh, Uqcrq, Yeats2, Polr1h, Gtf2a1, Exoc3, Mis12, Uqcrc2, Anapc1, Trappc11, Yars1, Gtf2h1, Nol10, Anapc5, Ppp6r3,
Pgs1, Ebna1bp2, Oxa1l, Taf9, Naa35, Cul5, Ints13, H4c11, H2ac24, H2ac23, Thoc5, Slu7, Ddx51, Wdr48, Sp140, Cenpm, Nucleolin, Usp39, Eif5b, Ptcd3, Cars1, Clasrp, Mrps18a, Taf1, Zmynd8,
Stil, Ctcf, Aar2, Aurkaip1, H4c18, Cmas, Actr10, Prorp, Tbce, Mnat1, Eral1, Vps18, Mrpl55, Atp5me, Kansl3, Ndufb10, Sart3, Picalm, Ist1, Cog2, Atp5po, Uqcc1, Mrpl42, Cdc40, Gps1,
Mtrf1l, Med30, Exosc9, Pop1, Rragc, Opa1, Sp110, Chmp3, Atp6v1g1, Mrto4, Ecsit, Dr1, Wdr7, Mrpl13, Haus7, Nrbp1, Ptdss1, Mms22l, Clpp, H2ac15, Tubgcp4, Rnf31, Ints1, Dimt1, Adat2,
Med6, Nop53, Kif23, Nol7, Ints15, Efr3a, Uri1, Sec23b, Cox19, Rad51c, Atp5pd, Osbp, Rpn1, Utp20, Tbrg4, Dmac2, Ndufs8, Cox6c, Mre11a, Vma22, Eef1g, Zw10, Osbpl9, Tecr, Unc45a,
Mogs, Kpna2, Coa5, Mrps28, Luc7l3, Noa1, Nkap, Ttc1, F8a, H2ac7, Exoc7, Ankrd49, Nom1, Zfp268, Nsmce2, Vmn1r253, Vmn1r243, Slc7a11, Atp5pb, Gemin2, Mrpl30, Peds1, Snapc2, Ndufs1, Ssbp3,
Ppp3r1, Rpp14, Zfp984, Far1, Tomm20, Sdhd, Mrps30, Mrpl18, Msto1, Ndufb9, Dcps, Ep400, Poc1a, Bcas2, Cog3, Rnf4, Tedc1, Srrt, Armc7, Gemin7, Atg9a, Vps13d, Mrm2, Ndufb11, Leng1,
Fip1l1, Nsmce4a, H2bc13, Hlcs, Ssbp1, Rbmxl1, Pot1b, Snapc1, Snrpc, Ess2, Nelfa, Ubr5, Cyc1, Psmd11, Wdr24, Mrpl35, Kmt5a, Gm9758, Lias, Dctn2, Stx5a, Slc7a6os, Tiprl, Psmd12, H2ac13,
Atp6v1c1, Ppp1r7, Znhit3, H2ac6, Kdm6b, Zfp985, Ilf2, Gatc, Uba6, Nploc4, Xpr1, Pitrm1, Trmt6, Tbcb, Ttk, Snrnp35, Hif1an, Slc25a1, Sass6, Atpaf2, Ints3, Ahctf1, Taf15, Usp7, Cdan1,
Polr1d, Gtf3c6, Riok2, Lamtor4, Ccdc86, Ints5, Cenpp, H2bc9, Zfp622, Snip1, Lig1, Stn1, Mrpl48, H4c8, Atp5mg, Rbm33, Cwf19l1, Gabpb1, Cyrib, Pds5a, Rpl36al, Eloc, Prkrip1, Samm50, Fasn,
Tfap4, Gemin6, Eapp, Pnn, Clpx, Bptf, Nup214, Usp22, Thap11, Copg1, Mrpl2, Pagr1a, Ltv1, Eaf1, Isca2, Ube3d, H2ac4, Ndufs7, Sec14l1, Vps52, Taf8, Septin7, Dhx16, Speer4d, Tsfm,
Rpl36a, Spring1, Snrnp40, Clspn, Gemin8, Sp140l2, Nob1, Hacd2, H2ax, Gcsh, Slc3a2, Nfya, Noc3l, Ascc3, Ssb, Rps12, Ccna2, Nol12, Lsm12, Heatr3, Ppp4r2, Ube2g2, Runx3, Arpc3, C1qbp,
Tfb2m, Ints8, Dicer1, Anapc4, Nup133, Agps, Ppp2r2a, Fam32a, Nup93, Srp19, Slc39a7, Erich6, Ndufaf1, Elp3, Cenpk, Slc25a51, Chd8, Mon2, Bms1, Atp6v1f, Recql4, Kansl1, Exoc2, Ndufv2, Ndufa3,
Sympk, Gnl3l, Usp16, Pdrg1, Ndufb5, Rps27l, Wnk1, Ctdp1, Coq4, Srpra, Rnaseh1, Cox4i1, Smc4, Aagab, Cdc6, Ap2m1, Vps37a, Wac, Ubp1, Grpel1, Taf5l, Cdc5l, Polr3gl, Psmb5, Rabgef1,
Tcstv4, Gtf3c2, 9030624G23Rik, Serbp1, Ints10, Ipmk, Banp, Mgat1, Mrpl33, Ik, Zfp592, Foxg1, Rabl3, Eif3e, Timm10, Gabpa, Hccs, Haus4, Ndufs5, Tsen34, Snrnp70, Mrps9, Fignl1, Mpdu1, Isy1,
Pop4, Ikbkg, Mybbp1a, Trim41, Armc5, Elp6, Mboat7, Efs, Egln1, Wdr83, Kat5, Ctnnbl1, Creld1, Tada1, Mphosph6, Msl1, Trp53rka, Mnt, Mrpl22, Otud5, Dgcr8, Srrm1, Flad1, Nup98, Get4,
Kif11, Rrp36, Tsen2, Nfyb, Sco1, Ramac, Tmem242, Zfp830, Atp5f1c, Ndc1, Gtf3c4, Vps11, Esrra, Exoc4, Tmed2, H2ac20, Vps53, Taf11, Sys1, Atg7, Uspl1, Tra2b, Tgif1, Defa21, H4c12,
Gm20939, Sdhaf2, Nup107, H2bc22, Psmc2, Wdr70, Kif14, Tmed10, Ckap5, Coq8b, Rtn4ip1, Chchd4, Tsr1, Eif3a, Timm22, Speer4b, Paxip1, Scaf4, Taf12, Ndufaf8, Cenatac, Vps72, Ube2f, Taf3, Zbed4,
Spdl1, Lig4, Faf2, Hyou1, Mios, Stag2, Zfp236, Use1, Fzr1, Rfc1, Stx18, Cdca5, Gtf3a, Pomp, Ythdc1, Med16, Vezt, Vps39, Vezf1, Cwc22, Snapc3, Srprb, Cfdp1, Pdcd11, Cnot10,
Ncapd3, Seh1l, Copz1, Cenpu, Rtraf, Polr3d, Dusp4, Ttc14, Cdk4, Sart1, Gle1, Zbtb17, Ssbp4, Nop10, Copa, Ash2l, Ndufb8, Ndufb4, Sephs1, Zcchc9, Sinhcaf, Med10, Dnaaf5, Rab6a, Cwf19l2,
Zfp385c, Agt, Rab1a, Pcbp2, Mepce, Srp54c, Cox18, Dctn4, Timm29, Rnf20, Mrps18b, Polr1e, Rsl1d1, Map3k7, Oga, Lin9, Kctd5, Arpc2, Fxn, Ssrp1, Brd2, Lpcat3, Tap2, Ell, H2bc14,
Rtf2, Ei24, Tacc3, Dynll1, Elp1, Rtf1, Cox7b, Tbcd, Ehmt2, Incenp, Mrps18c, Strip1, Timm44, Atrip, Pggt1b, Tcstv2a, Thoc1, Txn2, Med27, Mrpl44, Mrpl24, Cep57, Abcf1, Mrps17, Cd4,
Uqcrfs1, Ing3, Haus3, Rnaseh2b, Rab7, Rpap1, Tubgcp6, Haus8, Mis18bp1, Acaca, Gosr2, Rab14, Pyroxd1, Tomm70a, Yae1d1, Taf1d, Rilpl1, Cenpw, Cog8, Hnrnpa1l2-ps2, Taf10, Paf1, Ncapg, Washc1, Srf,
Traf6, Hnrnpa3, Mbd6, Cox11, Rmp24, Cand1, Hmgcr, Thap12, Coq2, Polr1f, Sp140l1, Fli1, Ccdc59, Ndufc2, Ndufb3, Dmac1, Snw1, Atp6v0e, Defa40, Sec63, Dppa5a, Dnajc24, Firrm, Hapstr1, Exoc5,
Kti12, Galnt15, Prkar1a, Srp54b, Rex2, Flcn, Ipo5, Gm10408, Vrk1, Crls1, Krtap20-2, Uqcc2, Trp53rkb, Tfip11, Pdxk, Ddx59, Ripk1, Gmeb2, Exoc1, Naa30, Adnp, Atg5, Tafazzin, Usp37, Ppp1r11,
Defa29, Ubl5b, Ppp1r12a, Nol4l, Pdcl3, Ppp1r2, Mzt1, Dnmt1, Pex7, Mrpl32, Sem1, Pex16, Mybl2, Cog4, Actg2, Nufip1, Nedd1, Ddx1, Emc8, Esf1, Ipo9, Dhx36, Smarcb1, Ftl1, Fsaf1,
Bod1l, Taf7, Orc2, Ppie, Mphosph10, Polr3f, Nup62, Ndufaf5, Gm7609, Acd, Eif4g2, Arhgef7, Krtap10-10, Polq, Pex5, Med7, Nup188, Ankrd11, Tfam, Rab11a, Mthfd2, Syf2, Coq5, Krtap10-24, Atp6v1h,
Trir, Lrriq1, Htt, Gtse1, Cpsf6, Cog6, Speer4e2, Gm10439, Pcbp1, Yme1l1, Amfr, Ppia, Srp9, Nsd3, Epg5, Atmin, Mzt2, Nup88, Traip, Sec16a, Dda1, Armh3, Pdpk1, Prcc, Ddx28,
Tsen15, Pmf1, Csnk1a1, Orc6, Foxred1, Rbm18, Cirsr, Ddx42, Myh11, Ptms, Coq3, Bdp1, Wdr59, Trmt5, Kif20a, Mrpl45, Mtmr3, Senp6, Nasp, Arid1a, Med21, Rpap3, Sec61b, Spin2d, Crocc,
Gfi1b, Kdg4, Mtfmt, Mrps10, Cdk5rap2, Eif4enif1, Ccdc174, Msmo1, Smarca5, Thoc7, Ak6, Rpf1, Mrpl49, Vps36, Hnrnpab, Pus3, Slc31a1, Taf5, Fibp, AI661453, Ndufa10, Dph2, Mocs3, Rbsn, Bard1,
Zfpm1, Urod, Xrcc2, Optn, Cep43, Pex2, Rab1b, Sprtn, Coq7, Tubgcp5, Mrps7, Rtel1, Cit, Lap3, Sap130, Cul1, Vps35, Krtap10-4, Tal1, Ilf3, Speer4a1, Nup153, Nsl1, Man1c1, Tedc2,
Shmt2, Zfp991, Zfp992, Ttf1, Mcm10, Fis1, Huwe1, Atxn10, Mterf4, Cadm4, Tdpoz7, Tdpoz5, Ice1, H4c1, Supt4a, Glmn, Wbp11, Cenph, Ltn1, Tbp, Iws1, Usp9x, Pstk, Tada2a, Hace1,
Cd248, Defa26, Tnfaip3, Tpx2, 2310011J03Rik, Haus2, Gfy, Nol8, Tcstv2c, Rab10, Ganab, Srrm2, Dcp2, Rrp7a, Cul3, Fastkd5, Spcs3, Ube2m, Anln, Ubap1, Suz12, Ccnt1, Mrpl9, Srpk1, Cdk11b,
Sp1, H2ac18, H2ac19, Zwilch, Eipr1, Gm14325, Btbd35f10, 4932416K20Rik, Jmjd6, Atp5pf, Cald1, Cyp2d12, Cdc7, Fam193b, Gm14496, Bnip1, Ndufs3, Phf1, Scgb1b7, Scgb1b29, Slc7a6, Mpv17l2, Jund, Atg12, Tipin,
Kntc1, Washc5, Scgb1b20, Ttc36, Eif3m, Atg14, Emc3, Rif1, Ska2, Tubb2a, Bora, Lss, Madcam1, Gpbp1, Smg9, Med15, Atl2, Bcl9l, Gm3404, Iqsec3, H2bc27, Nono, Mllt1, Vkorc1l1, Dbf4,
Pkm, Pprc1, Mrps23, Ctdspl2, Surf6, Nwd1, Elp5, G6pd2, Slk, Rnmt, Rnf8, Foxa3, Eno3, Cwc15, Srd5a3, Itga10, Pak2, Tmem94, Actr5, Tma7, B4galt1, Nr2c2ap, Atg3, Ctu1, Ciz1,
Pramel55, Tnpo2, Gm1993, Ranbp2, Pramel48, Rpap2, Snrpa, Slx9, Dnajc9, Rela, Erdr1x, Rdm1, Idi1, Ccar1, Ino80, Rbm27, Gadd45gip1, Chmp5, Birc6, Hyls1, Kcmf1, Defa28, Sox12, Ets2, H4c3,
Med28, Tmem126b, Cog1, Soat2, Gdi2, Clcn5, Mrps22, H2bc3, Esco2, Wdr20, Ccdc81, Rbm14, Sqle, E2f4, Adipor1, Med19, Sbpl, Smn1, Ep300, Tmem209, Slc35a3, Syvn1, Abr, Slc1a5, Ndufb7,
Cenpq, Sde2, Defa27, Spire2, Prr12, Ncaph2, Brca1, Rtl5, Gspt1, Uvrag, Elp2, Zc3h18, Setd2, Zfp932, Cdc26, Gm4832, Ndufa9, Ywhae, Ccdc12, Cript, Trim33, Ndufa11, Yy1, Son, Oaz1,
Rnps1, Sharpin, H2ac25, Wtap, Shbg, Mrpl19, Ott, Gm15085, Xrn1, Snrnp27, Med4, Adgrb2, Cert1, Defa37, Defa36, Mrpl16, Gpkow, Zfp784, Ube2v2, Chtf18, Dnttip2, Ltb4r1, Ddx39b, Micu1, Abhd11,
Ccdc137, Gatad1, Vmn1r245, Vmn1r255, Hnrnpf, Plppr2, Zbtb24, Mrm3, Pdss1, Bsg, Tead2, Cdc42ep2, Slc25a10, Gli3, Tgs1, Vps41, Arhgef26, Vmn1r260, Vmn1r249, Pex19, Eed, Bicdl1, Mtf1, Parn, Rexo1,
Rrs1, Srpk2, Arglu1, Emsy, Nktr, Arfrp1, Pikfyve, H4c2, Fubp1, Metap2, Ndufb2, Cbfa2t3, Pnisr, Edc3, H2ac10, Mmachc, Ankrd40, Tti2, Zfp970, Nopchap1, Thbs4, Steep1, Stxbp2, Flii, Lig3,
Sec31a, Kcnq5, Bnip3, Nras, Dclre1b, Poldip2, Hdgfl1, H4c16, Sec61g, Snrnp48, Defa25, Gsdmcl1, Ccdc28b, Cmpk1, Zbtb35, Fdx1, Alg10, Taf4, Pramel57, Dnajc8, Smarcd1, Gml2, Gng5, Taf1b, Ndufaf7,
Pex6, Smad7, Kank3, Cnot2, Sult2a2, Caml, Hoxd8, Med29, Ifna1, Sfswap, Mdc1, Lrpprc, Arih1, Pinx1, Cd276, Gon4l, Actr1a, Derl2, Cks2, Pias1, Rbm48, Atxn7l3, Pik3c3, Gar1, Speer1h,
Dnah10, Krt77, Ndufa5, Dscc1, Tmem164, Myh3, Kat6a, Pkn1, Gimap3, Krtap10-22, Wipf3, Gmnn, H2bc18, Tdpoz3, Lamtor5, Cep152, Elmo3, Ylpm1, Chuk, Suclg1, Sphk2, Ndufa6, Tm9sf2, Ctu2, Zzz3,
1700020L24Rik, Magel2, Dnah2, Dcaf15, Hmgn1, Tab1, Fbxo42, Pex3, Gm14725, Tada2b, Dynlt1a, Gm3402, U2surp, Pcnt, Gipc1, Ptgdr2, Tcstv1a, C2cd5, Drosha, Miip, Urm1, Etv5, Tfpt, H2bc1, Spag5,
Defa22, Dok4, Taf6l, Scaf1, Glis3, Gigyf1, Tnip1, Snrpb2, Cul4b, Lpin1, Cluh, Obscn, Defa5, Ermp1, Ythdf2, Zc3h10, Mrpl50, Zfc3h1, Tgds, Dcaf7, Gm2030, Ankle2, Prdm10, Gm5142, Gm10665,
Gm10670, Fam204a, Olfml2a, Chd5, Lmnb1, Inpp5k, Rbfa, Syne3, Dip2a, Lage3, Pdcd2l, Sik3, Oaz3, Islr2, Hnrnpl, Stard7, Pet100, Lzts3, Camsap3, Rec8, Rnf168, Srp68, Trim44, Spcs2, Zfp958,
Bicra, Zfp997, Asxl1, Spryd3, Vps51, Pramel51, Psmd8, Cacul1, Evi2b, Evi2, Mrgprd, Commd4, Ufl1, Rprd2, Zfp574, Khdrbs1, Prpf18, Xpo4, Map3k4, Slx4, Pex13, Chchd2, Eif1ad8, Zfp345, Arid3b,
Akirin2, Rad23a, Bhlhe40, Mfrp, Casp8, Amd2, Amd1, Spin2-ps1, Spin2j, Scd1, Scamp3, Ccdc77, Rwdd4a, Kif4, Hs3st6, Krtap5-3, Cdk5, Keap1, Sirt6, Zbtb42, Mims1, Sgf29, Kdm4a, Pole3, Arid4b,
Rxrb, Mkrn2, Krtap10-31, Ier2, Slc19a1, Icmt, Gnb1, Rcc2, Washc2, Fam20a, Mettl17, Dot1l, Lrfn4, Spag7, Ctdnep1, Prrc2c, Ska3, Tfg, Msgn1, Cdk5r2, Zc3h11a, Gucy1a1, Dmrtb1, Plekhg2, Ufc1,
Atg101, Bet1, Hnrnpd, Bin2, Gm5409, Prune1, Smarce1, Leng8, Mrgbp, Nup50, Nfyc, Btf3, Zbtb7a, Mast3, Mthfd1l, Ppp1ca, Cenpe, Sgip1, Cldn15, Papola, Usp34, Parg, Mrrf, Phc3, Golt1b,
Abcf2, Eif3j2, Eif3j1, Nrm, Adra2c, Chm, Ccnc, Txnrd1, Tgfbr3, Cdc42, Phf23, Zscan4f, Xrcc6, Gata5, Ccer2, Xbp1, Fezf2, Sall2, Rbis, Dpp7, Col11a2, Ciapin1, Rnaseh2c, Pde4a, Dmap1,
Cpap, Cks1b, Adam2, Exoc6b, Rap1gap2, Dennd2a, Nup54, Upf2, D830030K20Rik, Ppp4r3b, Pten, Ppig, Unc13a, Dmrt2, Wnt3, Lin54, Zfp217, Pex10, Uba5, Draxin, Med31, Npat, Polr2m, Mterf1a, Ildr2,
Jak1, Zc3h8, Fgd1, Eme1, Trit1, Rbm25, Srsf5, H4c9, Nacc1, Cox16, Gml, Mrps26, Dgkq, Pex14, Mterf3, Col2a1, Tubb4b, Lad1, Pcdhb11, Zfp148, Chtf8, Caprin1, Homez, Slc9a7, Sgpl1,
Tdpoz4, Irs1, 1700071K01Rik, Hmgxb3, Ramacl, Emc4, Pfdn5, Atxn2l, Zbtb14, R3hcc1, Lmbr1l, Rbm17, Srebf1, Aplp1, Tcstv5a, Pnpla6, Trip12, Tbc1d14, Selenok, Ptprg, Nsrp1, Troap, Snai1, Krtap5-2, Defa38,
Plaa, Efemp2, Asxl2, Tspyl1, Maf1, Cep350, Noazfp, Ctnnd2, Gm14326, Cabin1, Pex1, Vbp1, Bcl7c, Lactbl1, Ddx39a, Ighmbp2, E2f2, Col4a3, Med1, Tcf3, Cnot11, Pramel34, Cables2, Szrd1, C2cd3,
Etnk2, Psenen, Spi1, Cyb5r4, Phldb1, Ndufb6, Elp4, Dynlt1c, Vpreb1b, Sgpp2, Timmdc1, Srek1, Cab39, Rnf10, Abl1, Gm3604, Bicd2, Adamts2, Lce1i, Cacnb3, Lce1c, Mbip, Fhdc1, Dcaf8l, Rbm42,
Col9a3, Slc5a11, Smarca4, Snrpb, Arid3c, Xylt2, Timm8a1, Hmgb2, Hirip3, Rps19bp1, Eif3h, Cks1brt, Ola1, Hectd1, Wrap53, Fermt3, Arhgef1, Cpt1c, Mpnd, Mrgpra4, Eif4b, Rbbp8, Lrfn3, Fyco1, Gm904,
Znhit6, Tm7sf3, Map7, Carnmt1, Prkd2, Zbtb1, Siva1, Slc45a4, Ier5l, Wrap73, Nav2, Tmem258, Sugt1, Ccdc85a, Nlrp2, Smpd1, Baz1a, Ap1s1, Kdm8, Fkbpl, Tnfrsf14, Eps15l1, Casc3, Ddr1, Immt,
Krtap6-7, Krtap6-6, Odr4, Nup58, Ezh2, Aen, Zfp971, Gm5862, Gm10220, Zfp995, Prr13, Sapcd1, Vwa5a, Bud13, Dynlt1f, Fitm2, Sin3b, Plekhh2, Nedd4l, Mtx2, Chgb, Rhox13, Arl6ip4, Hells, Lpcat4,
Ugt1a1, Rab44, Sel1l, Defa41, Zbtb7c, Mbd1, Srrm3, Myo5c, Rnft1, Gm2042, Vma12, Mycn, Ccdc157, Ncln, Chp1, Ndufaf4, Atf4, Ap3s1, Ehmt1, Ost4, Ywhaz, Zc3hc1, Grk2, 7530416G11Rik, Slc35g3,
Golph3, Dhrs7b, Srfbp1, Cyp2c67, Ttc22, Xpot, Slc25a32, Slbp, Rhbdd2, Kidins220, Pias2, Cpsf4, Xrcc5, Hoxa3, 4931414P19Rik, Mtcl1, Lrrc4b, Ncdn, Mknk1, Dyrk1a, Zfp781b, Aaas, Nelfe, Ly6c2, Cd68,
Pias4, Osbpl8, Hsp90b1, Topaz1, Ifitm2, Ube2c, Bspry, Zscan4c, Ikbkb, Gtpbp8, Ppm1g, Rps6ka4, Tcerg1, Ino80b, Hmgb3, Cip2a, Tmem82, Tpr, Capn15, Pgam2, 5031410I06Rik, Rsrc2, Slmap, Zfp59, Cenpc1,
Flt3, Zfp871, Tsc2, Itpka, Stra6, Cdk5rap3, Tarbp2, Krtap6-1, Arid3a, Tapbp, BC005624, Enah, She, Brms1, Abhd13, Oog1, Srsf10, Ankfy1, Mta1, Mrgpra2a, Fsd2, Ercc6l, Wdr27, Poll, Afap1l1,
Slc9a1, B3gnt7, Ecm2, Rrp15, Pex12, Ppm1n, Nppa, Gnl1, Jmy, Nup210, Usp54, Pnlip, Ppm1d, Sfxn1, Wipf2, Tnfaip2, Cdkn2aip, Prame62, Ncbp3, Cic, Mrgpra2b, Krtap2-21, Ywhaq, Hexim1, Dnaaf10,
Meaf6, Zbbx, Zc3hav1l, Gtf2a1l, Cited2, Scnn1a, Cilp, Drd5, Tpm2, Dtx2, Fnbp4, Prss1, Tada3, Rbbp5, Pramel39-ps, Cryab, Eml2, Gtpbp3, Krtap4-1, Rb1cc1, Caskin1, Card14, Nhs, Otos, Ssxb9,
Spns3, Map4k2, Washc4, Mtcl2, Zfp318, Foxc1, Slc12a8, Cpne7, Mto1, Zdhhc5, Map1s, Cops8, Elovl1, Mllt6, Alox12, Gm7361, Dnajc21, Rab3gap1, Ncan, Brca2, Mex3c, Kansl2, Prmt9, Timcc, Zc3h13,
Gpnmb, Ccdc124, H2bc4, Col17a1, Krtap6-5, Krtap6-3, Gm6408, H2ac1, Ybx1, Cdk12, Nlrp4c, Tns2, Mif, Foxp1, Commd3, Smg6, Prl2c3, Prl2c4, Cdc25a, Ccdc121rt3, Cdc42bpg, Krtap5-1, Pld6, Dek, Defa34,
Cd300lf, Cers2, Nr4a1, Rnf121, Zbtb4, H1f1, Iqgap1, Zc3h3, Ptgis, Chchd1, Klf1, Psg28, Lce1h, Foxp4, Ap1b1, Zfp982, Acad10, Lce1b, Tcof1, Stac2, Supt4b, Prtg, Krtap2-20, Mfn2, Nup35,
Scgb2b12, Dlgap3, Pdzk1, Atp2a2, Auts2, Ina, Elfn2, Frem3, Ampd2, Rer1, Brd8, Kif3b, Ngrn, Slc25a22, Actg1, Mall, Rtl6, Klk1b22, Alyreffm4, Alyreffm9, Sun2, Cdk2ap1, Phf20, Gtf2h5, Nhsl2,
Kiss1r, Zfp207, Pakap, Itln1, Ankrd6, Dll3, Prl2c2, Cramp1, Mucl2, Krtap5-4, Mpi, Cog5, Pramel37, Pramel50, Mafa, Catspere2, Mapk8ip2, Creb5, Padi4, Abcc1, Zmat2, Foxe3, Cdk13, Ckap2l, Skp2,
Ubxn6, Foxi1, Wiz, Palb2, Bclaf1, Ptcd2, Arhgap30, Mlxipl, Blcap, Tcf12, Zfp648, Syngap1, Atp4a, Mrtfa, Fastkd3, Naca, Tbkbp1, Maz, Epn1, Fam181a, Cep95, Cadps, Ddrgk1, Entpd2, Msl3,
Defa39, Zbtb22, Hspa12a, Mterf1b, Slc24a1, Pdss2, Ankrd35, Impa2, Ap1g1, Cox5b, Rnf112, Smg1, Tmem79, Zfp536, Mus81, Zfp521, Sox30, Baz2b, Klhl18, Gm5148, Krtap19-1, Ppm1e, Pclaf, Ppp1r15b, Art5,
Bloc1s3, Lrrc73, Neurl2, Adgrl1, Was, Hira, Spdye4a, Cd320, Vwa3a, Morf4l2, Sycn, Agap2, Ubap2l, Drc10, Slc4a11, Msc, Ptpn1, Tbc1d31, Zfp36l2, Tnrc6c, Hps6, Crlf1, Slc6a12, Dnah17, Rpl22,
Selenbp2, Chtop, Gm3409, Slc6a11, Nbn, Zfp652, Mettl1, Pom121, Spr, Zcchc10, Zfp513, Pacsin3, Mtif3, Dolpp1, Zfp771, Rxfp3, Spns1, Sltm, Mdga1, Cchcr1, Tmem119, Vcpip1, Srm, Foxm1, Tmem140,
Atf5, 2510039O18Rik, Alg3, Spindoc, Yju2b, Slc4a3, Alyref2, Mroh2a, Gm7244, Hook3, Ifi30, 1700067P10Rik, Midn, Ralgapb, Arhgap40, Col4a5, Metap1, Kdm3b, Gm13287, Knl1, Primpol, Cbx3, Syncrip, Zfp706, Tax1bp1,
Casp8ap2, Als2cl, Gnpat, Prmt2ip, Rce1, Zfat, Afg3l1, Nemf, Grid2ip, Tsc22d2, Kat14, Pcgf6, Gm16451, Vmn1r240, Atxn1, Bcl2a1a, Slx, Ube2d2a, Slc12a5, Ywhag, Esrp2, E230025N22Rik, Stag1, Atg16l1, Nsfl1c,
Cep295nl, Ppp1r3f, Tmem161b, Card10, Olig1, Krtap17-1, Iigp1, Slf2, Ltb4r2, Bsn, Rab11b, Afap1, Slc14a2, Il3ra, Eif3k, Krtap4-25, Dvl3, Lrrc24, Lmod2, Nomo1

Screen: Cell-essential genes in Ba/F3, Murine Interleukin 3 1 ng/mL
Cells: Ba/F3 (Pre-B-Lymphocyte Cell Line)
Setup: Timecourse, 14 Doublings, Murine Interleukin 3 1 ng/mL
Phenotype: cell proliferation
